# LJP005 BT20 24H-GSK-690693-1.11

Organism: Homo sapiens
Source: Enrichr library LINCS L1000 Chem Pert
Set type: genes differentially expressed after treatment with a drug or compound
Resource: https://clue.io/

Up-regulated or higher (38):
ABHD4 BCL6 CCN2 CLIC4 CLPX CLU CYTH1 DDX3Y DPYSL3 EIF1AY ERBB3 FST GLUL H1-2 INSR KDM5D KLF9 KLHDC2 LGALS8 LXN NEAT1 PTGDS RAB31 RAMP1 RBM47
RBPMS RFTN1 RPS4Y1 SAT1 SCNN1A SEL1L3 SELENOP SOX4 STX7 TFPI2 TGFB3 TMT1A WDTC1

Down-regulated or lower (35):
AK4, AKR1B10, ANXA3, BARD1, BZW2, CDC45, CDC6, CLCA2, DLK1, EFNB2, G0S2, GALNT3, GPI, HSPA8, KRT14, KRT16, LIMCH1, LY6D, MAFB, MAL, MRPL17, MYBL2, NEB, PECAM1, PGK1,
PGM1, PLBD1, PNP, POSTN, PPP1R3C, PUF60, RFC2, SLPI, TSPAN7, XIST
